# BD-46-RY02_10uM

Organism: Homo sapiens
Source: Harmonizome dataset NIBR DRUG-seq U2OS MoA Box Gene Expression Profiles
Set type: drug perturbation
Association: gene-drug perturbation associations by differential expression of gene following drug perturbation
Measurement: gene expression by RNA-seq

Dose=10uM, Indolophenanthridine, Dopamine D1 Agonists targeting DRD1 (Novartis, 58144)

Increased expression (84):
GPX1, CDPF1, S100A6, FDXR, EIF4EBP1, FHL2, LCE1C, HRNR, NDUFAF8, MIMS2, CST3, SUGCT, S100A11, LGALS7B, RPL36, RPS27L, PADI4, NECTIN4, PGP, NTPCR, RPL23, ABHD14B, BOLA2B, RPS9, RPL18,
NME1, RPL31, C1orf122, RPS11, PGF, SYTL1, RPLP1, S100A10, VAMP5, RPS5, SH3BP5L, RFNG, LAGE3, CSRP1, GSTP1, MRPL13, ATF4, RPL18A, PSMB5, S100A2, TMEM134, BDKRB1, PDE6G, PYCR1, TRIP6,
CSNK2B, BAX, MZT2A, SCAF1, GRINA, YBX3, FAAP20, SACK1H, UROD, RPL37, SELENOM, RPS16, TIMP1, MZT2B, TGM4, TP53I3, LZTS1, GRHL3, NUPR1, TSPO, FAU, SERTAD1, NOP53, IQANK1, ZNHIT1,
MT2A, CYFIP2, ZNF90, PSMB8, CCL4, KANK3, RPL28, RNF181, PHPT1

Decreased expression (81):
DHRS2 ID1 TPM1 STMN1 BIRC5 RRM2 TFDP1 TUBB CDCA3 MCM6 GINS2 SCD CLPTM1L CENPH JPT1 PTMA CCNB1 DLGAP5 TMSB4X PLCXD1 CDKN3 HNRNPA2B1 PRDX1 CENPF KIF2C
CARHSP1 SERPINH1 HUS1 ACTG1 HNRNPD AURKA OAZ1 MCM3 E2F1 NDC1 PGRMC1 NPM1 HMGB2 KRT75 CSE1L KIF20A ENO1 EEF1A2 CEP131 PBK YBX1 CFH TOE1 MCM5 LOX
DYSF TAGLN MCM7 RAN HDGF USP39 CDC20 C1orf198 MZT1 PLK1 ALDH3B1 CDC27 HNRNPC LMNB1 POTEF KHDRBS1 DNAJC9 HNRNPH1 SRSF4 SSRP1 ASPM HAPLN1 HSPA1A KTN1 PRELID3B
XPO1 FERMT2 CDCA8 NUCB2 CYB5A SMNDC1

Link: https://pubchem.ncbi.nlm.nih.gov/compound/58144
